Gene set: Mimicry Rig-I Unshielding Exorna-Seq GSE93070 1
Species: Homo sapiens
Database: Enrichr library RNAseq Automatic GEO Signatures Human
Study: GSE93070
Set type: genes differentially expressed between conditions of a GEO RNA-seq study

Up-regulated or higher (250):
ABAT, ABCG1, AC004813.1, AC004980.9, AC008565.1, AC008810.1, AC026248.1, ACBD6, ACSBG1, ADGRA3, ADGRG1, AKAP12, AL135745.1, ALG11, ANKRD34C, ANKRD9, ANO6, ASH1L, AUNIP, BACH2, BDKRB2, BMP2K, BRCA2, BTBD1, BTBD10,
C4B, C8orf74, CA5B, CALN1, CAVIN1, CCDC125, CCDC148, CCDC157, CCDC90B, CCNB3P1, CD3G, CDC27P1, CDC40, CDC5L, CDKL3, CEP131, CFAP92, CGB7, CHRNG, CLIC1, CNPY1, COA4, COL19A1, COL4A6, COL6A5,
CORO1B, CP, CRIPTO3, CSTB, CTD-2192J16.17, CTNNA1, CWC25, CYP19A1, CYP4F30P, CYP51A1, DDX11L1, DEDD, DENND10, DENND11, DENND6B, DHFR, DHRS11, DNAJC14, DRD5P2, DSC3, DUX4L34, EIF2AK4, ELFN2, EMC1, EXOC5,
FADS6, FAM120B, FAM153A, FAM153B, FAM90A12, FAM90A13, FBLN1, FBXO15, FCGR2A, FCRL1, FGD1, FMOD, FNTA, FOXD4L5, FXN, GABBR1, GATA4, GCSH, GGT1, GNE, GOLGA6A, GOLGA6D, GOLGA8A, GOLGA8G, GOLGA8N,
GPAT3, GPNMB, GTF2IP13, GTF2IRD2P1, HDC, HDLBP, HIVEP2, HIVEP3, HMSD, HSPA4, HYAL4, IGF2R, ITGAE, IZUMO4, KATNIP, KCNH6, KCNT1, KIF7, LAX1, LGI1, LILRB3, LILRB5, LOXHD1, LRRC74B, LYPD6,
MAP2K7, MAT2B, MBD5, MGAM2, MGST1, MROH6, MRPS2, MRPS5, MYLK, NAMPT, NELFCD, NOMO3, NOS1AP, NPIPB11, NUP188, OR4K3, OTOP3, PACSIN1, PADI3, PAM16, PARP6, PCDHB11, PCNX2, PCSK5, PDSS2,
PELI3, PHC1P1, PHTF2, PI4KAP1, PKD1, PKD1P1, PKD1P5, PKHD1, POGK, POLB, POLQ, POLR3C, POPDC1, POTEC, POTEI, PPP2CA, PRKACB, PRLR, PRPF8, PSMD2, PTPRD, RAB6D, RAB7B, RABIF, RBPJ,
RDH16, RGPD1, ROCK1P1, RP1-76C18.1, RP11-126O22.6, RP11-231C14.4, RP11-299H22.3, RP11-2C24.9, RP11-347C12.3, RP11-432M8.2, RP11-452D2.2, RP11-504P24.3, RP11-526A4.1, RP11-526D8.7, RP11-597A11.4, RP3-403A15.5, RPL35A, RRAGD, RWDD2A, RYR2, SCN2A, SCNN1D, SEPSECS, SEPTIN14P19, SHISA6,
SKINT1L, SLC35E2A, SLC38A6, SLC6A17, SLC7A1, SMAD9, SORBS1, SPECC1L-ADORA2A, SPPL2B, SRSF8, SSH3, STK33, SYNJ2BP, TBC1D32, TBL3, TERF1, THOP1, TMEM11, TMPRSS12, TP53TG3B, TRAF2, TRIM4, TRIM40, TRIM59, TRIML2,
TRPM3, TSPAN11, TSPY2, TUBB, UNC80, USP17L11, USP17L13, USP17L2, USP17L9P, USP34, VCF2, VIRMA, VLDLR, VPS54, WDR90, ZNF224, ZNF3, ZNF519, ZNF564, ZNF585A, ZNF597, ZNF611, ZNF717, ZNF85, ZNF876P

Down-regulated or lower (250):
AC005086.3, AC010970.2, ACSF2, ADCY9, ADPRHL1, AFG2A, AIG1, AKAP6, AKIP1, AL023875.1, ANKRD30B, AP3B2, APC, ARID4B, ARL6IP1, ATP5F1C, ATP5PD, BRAP, C16orf89, C19orf12, C5AR2, C6orf89, C7, CAMK2G, CATSPER2,
CCDC24, CCL5, CCZ1, CENPN, CEP290, CH17-248H7.3, CMTR1, CNBD2, COG1, COL1A2, CRELD2, CRLF3, CTB-159G17.4, DAXX, DCTN6, DDX39B, DEF8, DENND2C, DHODH, DHRS1, DHX34, DNM1P47, DTYMK, E2F3P2, ECT2,
EFCAB11, EFCAB12, EIF1AD, EIF2B3, EML2, ENPP7P8, EPHB4, ESCO2, EZH1, FAAP20, FBXO9, FEM1A, FKRP, FUT8, GAPDH, GLB1L2, GOLGA2, GPR137C, GTF2H2C_2, GTF2IRD2, HEATR5A, HGS, HINT3, HLCS, HMG20A,
HMOX2, ICA1L, ICE2, IGHVII-30-43, IL16, INMT, IREB2, KCNMB4, KLF15, KXD1, LEMD3, LGR6, LOC102724594, LRMDA, LRP10, LRRC37A, LRRC37A17P, LYRM7, MAGT1, MALL, MAPK9, MIDEAS, MOB3A, MPLKIP, MRPL20,
MRPL42, MRTO4, MSS51, MT-ATP6, MT-CO1, MT-CO2, MT-CO3, MT-CYB, MT-ND1, MT-ND5, MTHFD2P1, MTMR9LP, MYPN, MYRF, NARF, NASP, NDRG3, NDUFB1, NDUFV3, NEDD9, NEK4, NGRN, NMNAT1, NOX5, NPR3,
NUDT3, NUGGC, NUMB, OAZ3, ODAPH, OLAH, OSBPL10, PAAF1, PDZD8, PFAS, PFKFB3, PGPEP1, PHKG2, PIK3C2A, PLEKHJ1, PLLP, PNPO, PPARD, PPEF2, PPP1R18, PRKAG1, PRMT7, PSMA6, PTCD3, PTPN22,
RAB5B, RACK1, RASGRP3, RHNO1, RND2, RNF123, RNF130, RP11-229P13.2, RP11-570L14.1, RP11-722G7.1, RP5-994D16.11, RPH3A, RPL13, RPL7L1, RPSAP36, RPUSD3, RRM2B, RTCA, S1PR3, SACK1A, SAFB2, SAMD13, SAMD4B, SEC22A, SERAC1,
SFXN5, SGO1, SH2D3A, SH3BP5, SHOX, SHROOM4, SIAE, SKP2, SLC1A6, SLC25A35, SLC26A8, SLC27A1, SLC28A2, SLC2A14, SLC38A9, SLC4A8, SLC67A1, SPAG7, SPCS1, SRF, SRGAP2B, STMP1, SUGT1, SULT1C2, SVOP,
SYNCRIP, SYTL2, TBC1D3I, TCF23, TMEM120B, TMEM130, TOMM70, TRPS1, TSC2, TTL, TTLL9, TTPAL, TVP23C, TXNL1, UAP1L1, UEVLD, UFM1, VENTX, VEZT, VPS13A, VPS50, WDR31, WDR74, WIPI1, WTAP,
XKR7, XXBAC-BPG111L9.8, YEATS2, YIPF4, YPEL2, YPEL4, YWHAB, ZFR2, ZNF16, ZNF226, ZNF354B, ZNF410, ZNF485, ZNF500, ZNF623, ZNF652, ZNF772, ZNF774, ZNF791, ZNF850, ZNF891, ZNG1B, ZPR1, ZSCAN22, ZSWIM1
